Set: BC-03-OQ01_0.01uM
Species: Homo sapiens
Database: Harmonizome dataset NIBR DRUG-seq U2OS MoA Box Gene Expression Profiles
Description: Dose=0.01uM, C.I. Natural Red 20, Apoptosis Inducers;Drugs Acting on Chemokine Receptors;Non-Steroidal Antiinflammatory Drugs;Angiogenesis Inhibitors;TNF Expression Inhibitors targeting PKM (Novartis, 5208)
Link: https://pubchem.ncbi.nlm.nih.gov/compound/5208
Set type: drug perturbation
Association: gene-drug perturbation associations by differential expression of gene following drug perturbation
Measurement: gene expression by RNA-seq

Increased expression (7):
NONO, CCT7, CISD1, ECI1, PLAC8, RPS16, TMSB10
